Organism: Homo sapiens
Source: Enrichr library LINCS L1000 Chem Pert Consensus Sigs
Set type: genes differentially expressed after treatment with a drug or compound
Resource: https://maayanlab.cloud/sigcom-lincs/#/Download

Up-regulated or higher (247):
ACOT7, ACSL1, ADGRL2, AGO2, AGTPBP1, ALDH1A1, ALDH3A2, ALOX15B, AMPD3, ANXA1, ANXA3, AOC1, APC, AQP9, ARID1A, ASCL1, ASPM, ATAD2, ATXN1, AURKB, AZIN1, BIRC3, BRIP1, BTG2, C5AR1,
CAB39, CACYBP, CADM1, CALB1, CALCA, CAPN3, CAV2, CBLL1, CCL20, CCNE2, CCP110, CD1B, CD1E, CD4, CDA, CDH19, CDH2, CDH3, CDK6, CDKN2C, CEBPZ, CENPN, CFI, CLC, CLEC7A,
CLIC1, CLTB, COQ8A, CPD, CREB1, CRISP3, CRYBG3, CSF2RB, CSF3R, CTSC, CUL3, CUX2, CXCL1, CXCL2, CXCL3, CXCL8, CYP1B1, CYP4F3, DBF4, DENND1B, DEPTOR, DGKZ, DHRS9, DIRAS3, DLK1,
DMD, DMXL2, DSCC1, EFHD2, EGFR, EIF4G1, EIF5, ELL2, ENC1, EPCAM, EPHX1, ERAP2, ERC2, EREG, EVI5, F3, F5, FAM111A, FBN2, FBXL5, FBXO11, FBXO5, FCER1A, FCGR3B, FCN1,
FLRT3, FOXD1, GALNT3, GALNT6, GAS2, GATA6, GCA, GCLM, GNAQ, GPR137B, HAL, HAUS6, HDAC4, HDLBP, HMGN3, HNRNPUL1, HS3ST3A1, IL13RA2, IL1R1, IL1R2, IL2RG, IL33R, ITGAM, ITPR3, KAT6B,
KCND3, KIF14, KIF23, KIF5C, KLHL20, KLHL21, KYNU, LANCL2, LBP, LGR4, LGR5, LMO3, LYZ, MAF, MATN2, MCL1, MEIS2, MGP, MICAL2, MINK1, MKI67, MLLT11, MNS1, MPO, MYBPC1,
MYO5A, MYRIP, NCF2, NMU, NOD2, NPTX2, PARP8, PASK, PCNA, PDGFC, PER2, PHIP, PIK3CB, PIP4K2A, PIPOX, PKIA, PLA2G5, PLAAT1, PLAUR, PLOD2, PLP1, PLXNA1, POPDC3, PPP1R13B, PPP1R7,
PRG2, PSIP1, PTCH1, PTGS1, PTGS2, PTHLH, PTPRN2, QPCT, RAD21, RAD51AP1, RALB, RBP1, RCBTB2, RHOBTB3, RPRD2, RPS4Y1, RPS6KC1, RRM2, S100A11, S100A8, S100B, S100P, SFRP1, SGMS1, SH3BP4,
SHCBP1, SLC31A2, SLC7A7, SMYD2, SOAT1, SORL1, SPAG1, SPC25, SRPK2, STAT3, STEAP3, STIL, STON1, STUB1, TASP1, TCTN1, TENT5A, TFDP2, TGFA, TM6SF1, TMEM176A, TMEM176B, TMX4, TNIK, TOB1,
TOX, TPX2, TREM1, TRIM24, TRIP12, TSPAN8, TSPYL5, TUBB, TUBB3, TUBB4B, TXNIP, TYRP1, UCP2, VNN2, WDR47, WLS, ZBTB10, ZC2HC1A, ZC3HAV1, ZFAND5, ZNF106, ZNF551

Down-regulated or lower (246):
ACO2, ACTG2, ADGRG2, ADH1B, ADIPOQ, ADIRF, AGT, AKAP7, AKAP8L, ANGPTL2, APOD, APOE, AQP1, AQP3, ARHGEF10, ARNT2, ATP10A, BAALC, BCAS4, BET1, BEX4, BHLHE40, BLNK, C3, CA12,
CCL19, CCL5, CCN1, CCN2, CCN3, CD200, CD248, CD320, CD36, CD52, CD69, CD9, CD93, CDH6, CDKN2A, CFB, CHPT1, CHRDL1, CLDN7, CNN3, COL15A1, COL3A1, COL5A2, COL6A2, COL6A3,
COPS7A, CPS1, CRABP2, CRIP1, CRIP2, CRYAB, CSNK1E, CX3CL1, CX3CR1, CXCL10, CXCL11, CXCL12, CXCL13, CYB5A, DDAH2, DEAF1, DEFB1, DENND5A, DEPP1, DNAJA3, DNAJC12, DSG2, DUSP2, DUSP5, ECI1,
EDNRB, EFHD1, EIF2S3, EIF3D, ELK3, EMCN, EML2, ENPP2, ERG, ESR1, EXT1, F12, FABP4, FAM216A, FAM3C, FASN, FBLN2, FKBP11, FSD1, GALNT7, GAS1, GEM, GJA1, GLUD1, GLUD2,
GNG11, GPX1, GREM1, GZMK, HLA-B, HMGCS1, HOPX, HOXB2, HPGD, HSPA13, HSPB8, IFI27, IFI44L, IFI6, IFIT1, IFIT3, IGF1, IMPDH2, IRF7, IRF8, ISG15, ISG20, ITM2C, JCHAIN, KCNE4,
KCNS3, KRT14, KRT17, KRT18, KRT5, KRT6B, KRT8, LAMC1, LAT2, LDB2, LDOC1, LEPROTL1, LPAR1, LTBP3, LUM, LY6E, MAP7, METRN, MFGE8, MGST2, MICALL1, MLST8, MMP11, MRPS16, MRPS30,
MSMO1, MSRA, MTCL1, MX1, MX2, MYLK, NID2, NME3, NNMT, NPRL2, NPY1R, NRIP1, NT5E, NVL, NXT2, OAS1, OSBPL8, PAN2, PCK1, PDGFRA, PDGFRB, PEA15, PEG10, PLA2G4A, PLPP1,
PLVAP, PLXDC1, PODXL, POSTN, PPARG, PSCA, PTGER3, PTN, PXDN, QDPR, QRSL1, QTRT1, RAB13, RASGRP2, RBKS, RHOF, RHOH, RND3, RPL39L, RSAD2, RTL8A, S100A14, S100A4, SCD, SCGB1D2,
SCGB2A1, SCGB2A2, SCUBE2, SELENOP, SEMA5A, SERPINA6, SERPINI1, SLC15A2, SLC1A3, SLC22A5, SLC38A1, SLC39A6, SPARCL1, SPINK2, SPON1, SPRED2, SPRY1, SREBF1, SRGN, STK32B, TBC1D9, TBXA2R, TCF4, TFF1, TFPI,
TGFB3, TIMM17B, TIMP3, TM2D1, TMEM158, TMEM47, TMPRSS3, TNC, TNFAIP6, TPST2, TRIM29, TRIP6, TSPAN13, TSPAN3, UGCG, VCAM1, VCL, WASHC4, YBX3, ZEB1, ZNF91

Set: Hydrocinnamic-Acid
